Gene list: Sildenafil_SW 1271
Species: Homo sapiens
Database: Harmonizome dataset Tahoe Therapeutics Tahoe 100M Perturbation Atlas
Description: Sildenafil perturbation in SW 1271 cell line (Tahoe Therapeutics)
Set type: drug perturbation
Association: gene-drug perturbation associations by differential expression of gene following drug perturbation
Measurement: gene expression by RNA-seq

Increased expression (100):
- TBC1D5 (TBC1 domain family member 5)
- GBE1 (1,4-alpha-glucan branching enzyme 1)
- FNDC3B (fibronectin type III domain containing 3B)
- PRKCA (protein kinase C alpha)
- AKAP13 (A-kinase anchoring protein 13)
- TRIO (trio Rho guanine nucleotide exchange factor)
- MACF1 (microtubule actin crosslinking factor 1)
- NAMPT (nicotinamide phosphoribosyltransferase)
- SLC2A3 (solute carrier family 2 member 3)
- ZNF292 (zinc finger protein 292)
- KCNMA1 (potassium calcium-activated channel subfamily M alpha 1)
- PYGL (glycogen phosphorylase L)
- ATXN1 (ataxin 1)
- UACA (uveal autoantigen with coiled-coil domains and ankyrin repeats)
- PHF21A (PHD finger protein 21A)
- SRPK2 (SRSF protein kinase 2)
- ANLN (anillin, actin binding protein)
- ASPH (aspartate beta-hydroxylase)
- MAP3K5 (mitogen-activated protein kinase kinase kinase 5)
- MATR3 (matrin 3)
- SPTBN1 (spectrin beta, non-erythrocytic 1)
- MKLN1 (muskelin 1)
- PARD3 (par-3 family cell polarity regulator)
- CHD1 (chromodomain helicase DNA binding protein 1)
- WAC (WW domain containing adaptor with coiled-coil)
- ITCH (itchy E3 ubiquitin protein ligase)
- NAP1L1 (nucleosome assembly protein 1 like 1)
- ERO1A (endoplasmic reticulum oxidoreductase 1 alpha)
- SEPTIN9 (septin 9)
- UBR5 (ubiquitin protein ligase E3 component n-recognin 5)
- NUP153 (nucleoporin 153)
- MAP4K5 (mitogen-activated protein kinase kinase kinase kinase 5)
- YAP1 (Yes1 associated transcriptional regulator)
- PAPOLA (poly(A) polymerase alpha)
- ECT2 (epithelial cell transforming 2)
- ITPRID2 (ITPR interacting domain containing 2)
- GSK3B (glycogen synthase kinase 3 beta)
- AP2B1 (adaptor related protein complex 2 subunit beta 1)
- SNX9 (sorting nexin 9)
- RNF145 (ring finger protein 145)
- WWOX (WW domain containing oxidoreductase)
- NR3C1 (nuclear receptor subfamily 3 group C member 1)
- DST (dystonin)
- DGKD (diacylglycerol kinase delta)
- RBFOX2 (RNA binding fox-1 homolog 2)
- NEK6 (NIMA related kinase 6)
- HNRNPU (heterogeneous nuclear ribonucleoprotein U)
- KMT2E (lysine methyltransferase 2E (inactive))
- PUM2 (pumilio RNA binding family member 2)
- ITGA2 (integrin subunit alpha 2)
- ATG7 (autophagy related 7)
- BIRC2 (baculoviral IAP repeat containing 2)
- INSIG2 (insulin induced gene 2)
- FBXL17 (F-box and leucine rich repeat protein 17)
- MCL1 (MCL1 apoptosis regulator, BCL2 family member)
- EXOC4 (exocyst complex component 4)
- SS18 (SS18 subunit of BAF chromatin remodeling complex)
- CTNNA1 (catenin alpha 1)
- RBPJ (recombination signal binding protein for immunoglobulin kappa J region)
- NSD2 (nuclear receptor binding SET domain protein 2)
- PTK2 (protein tyrosine kinase 2)
- ABL1 (ABL proto-oncogene 1, non-receptor tyrosine kinase)
- CEP250 (centrosomal protein 250)
- STK24 (serine/threonine kinase 24)
- ZNF609 (zinc finger protein 609)
- DCP1A (decapping mRNA 1A)
- GNAQ (G protein subunit alpha q)
- FXR1 (FMR1 autosomal homolog 1)
- MYH9 (myosin heavy chain 9)
- MYO9A (myosin IXA)
- TAOK1 (TAO kinase 1)
- UBR4 (ubiquitin protein ligase E3 component n-recognin 4)
- NT5E (5'-nucleotidase ecto)
- FBXL7 (F-box and leucine rich repeat protein 7)
- ACSL3 (acyl-CoA synthetase long chain family member 3)
- FAM13A (family with sequence similarity 13 member A)
- TPST1 (tyrosylprotein sulfotransferase 1)
- CNOT2 (CCR4-NOT transcription complex subunit 2)
- TMEM245 (transmembrane protein 245)
- NUP58 (nucleoporin 58)
- HELZ (helicase with zinc finger)
- LRCH1 (leucine rich repeats and calponin homology domain containing 1)
- CAMTA1 (calmodulin binding transcription activator 1)
- ACTN1 (actinin alpha 1)
- COG6 (component of oligomeric golgi complex 6)
- KLC1 (kinesin light chain 1)
- CDC42BPA (CDC42 binding protein kinase alpha)
- AHNAK (AHNAK nucleoprotein)
- SLMAP (sarcolemma associated protein)
- PTPN14 (protein tyrosine phosphatase non-receptor type 14)
- ASAP2 (ArfGAP with SH3 domain, ankyrin repeat and PH domain 2)
- PPP6R3 (protein phosphatase 6 regulatory subunit 3)
- XPO1 (exportin 1)
- UBQLN1 (ubiquilin 1)
- PHF3 (PHD finger protein 3)
- TAS2R14 (taste 2 receptor member 14)
- COG5 (component of oligomeric golgi complex 5)
- GIGYF2 (GRB10 interacting GYF protein 2)
- FMNL2 (formin like 2)
- NBEAL1 (neurobeachin like 1)

Decreased expression (100):
GAPDH, VIM, TPT1, TMSB10, RPLP1, EIF2S2, RPS6, LOC112694756, RPS13, ZSWIM6, RPL35A, RPS25, RPL36, MT2A, PHLDB2, ACTG1, RPLP2, RPL32, RPS27A, PTMA, RPS17, UBB, CALM1, RPL23, PABPC1,
GNAS, RPL19, RPS12, HSP90AA1, OSMR, CD44, ELL2, RPS21, PNRC1, BASP1, RPL37, EEF2, ARL6IP1, TOP2A, RPL12, RPS14, RPL34, RPL28, RPS8, PRRC2C, GOLGA4, RPL11, YBX3, RPS29, RPL9,
PITPNC1, RPL31, FTL, LDHA, BIRC3, EIF1, HNRNPH1, RPS19, VDAC1, RACK1, UQCRB, RPL35, H3-3B, DIAPH3, S100A9, B2M, RPL26, RPS28, MKI67, RPS20, NCEH1, ATP5F1E, DDX46, RPL37A, HMGB1,
GCC2, IGF2BP3, TUBB4B, KPNB1, TAF1D, SLC38A2, RPS15, RPL27, UBE2B, LGALS1, BOD1L1, RPLP0, RSU1, KTN1, RPL15, PRKDC, FTH1, LRRFIP1, PPFIBP1, G3BP1, PSMD5, RPS3, RIGI, RAD21, SLC36A4
